# LJP006 LNCAP 3H-BI-2536-10

Organism: Homo sapiens
Source: Enrichr library LINCS L1000 Chem Pert
Set type: genes differentially expressed after treatment with a drug or compound
Resource: https://clue.io/

Up-regulated or higher (71):
AKR1C1, AKR1C2, BBLN, BHLHE40, BPGM, C7, CAPN1, CD8A, CDKN1A, CDKN1C, CFB, CFH, CHGB, CHRDL1, CLCA1, DDIT4, DDX3Y, DHCR24, DHCR7, DNAJB1, FABP1, FGL2, FOSB, GAS6, GSTT1,
H1-2, H2AC6, H2BC12, H2BC12L, H2BC21, H2BC5, H2BC6, H2BC7, H2BC8, H2BC9, H3C10, HERPUD1, HEXIM1, HSPH1, ID2, IFITM1, IGF1, INSIG1, ITM2A, JUND, KIF2C, MAGEA3, MAGEA6, MLF1, NDRG1,
NEU1, NR4A2, PCNA, PTPRD, RARRES1, RCBTB2, ROBO1, RPS11, RSRP1, SCD, SERPINA3, SERPINE2, SFRP1, SIK1, SRPX, TGM2, TNFAIP3, TOB1, WASF3, YPEL5, ZFP36L2

Down-regulated or lower (38):
RNASE1, MMP7, RGCC, USP1, HOXA10, ANPEP, P2RY14, NID1, TACSTD2, SFTPB, LCP1, S100P, ANXA10, SPP1, CTSH, CCN1, EFS, PODXL, AHR, NIBAN1, ANP32E, RRS1, IL1RN, RAD23B, CDKN2C,
LMO4, APP, SFTPA2, KEAP1, PLCB1, GTPBP4, GPER1, PLIN2, STC2, NRN1, ZNF232, TFAP2C, RFTN1
